Gene set: Adagrasib_NCI-H661
Species: Homo sapiens
Database: Harmonizome dataset Tahoe Therapeutics Tahoe 100M Perturbation Atlas
Description: Adagrasib perturbation in NCI-H661 cell line (Tahoe Therapeutics)
Set type: drug perturbation
Association: gene-drug perturbation associations by differential expression of gene following drug perturbation
Measurement: gene expression by RNA-seq

Increased expression (100):
- COL5A2 (collagen type V alpha 2 chain)
- UACA (uveal autoantigen with coiled-coil domains and ankyrin repeats)
- COL3A1 (collagen type III alpha 1 chain)
- COL11A1 (collagen type XI alpha 1 chain)
- ITGAV (integrin subunit alpha V)
- ZEB2 (zinc finger E-box binding homeobox 2)
- EEF1A1 (eukaryotic translation elongation factor 1 alpha 1)
- YWHAE (tyrosine 3-monooxygenase/tryptophan 5-monooxygenase activation protein epsilon)
- TMSB4X (thymosin beta 4 X-linked)
- RPL4 (ribosomal protein L4)
- PCLO (piccolo presynaptic cytomatrix protein)
- NCKAP1 (NCK associated protein 1)
- HDAC9 (histone deacetylase 9)
- HSP90AB1 (heat shock protein 90 alpha family class B member 1)
- H1-4 (H1.4 linker histone, cluster member)
- TPT1 (tumor protein, translationally-controlled 1)
- RPS12 (ribosomal protein S12)
- ZNF608 (zinc finger protein 608)
- RPL3 (ribosomal protein L3)
- RPS2 (ribosomal protein S2)
- HNRNPA2B1 (heterogeneous nuclear ribonucleoprotein A2/B1)
- NACA (nascent polypeptide associated complex subunit alpha)
- PDGFC (platelet derived growth factor C)
- RPL37 (ribosomal protein L37)
- DST (dystonin)
- NR2F1 (nuclear receptor subfamily 2 group F member 1)
- MYH9 (myosin heavy chain 9)
- UPP1 (uridine phosphorylase 1)
- CFL2 (cofilin 2)
- ENAH (ENAH actin regulator)
- THBS1 (thrombospondin 1)
- ALDH1A1 (aldehyde dehydrogenase 1 family member A1)
- HNRNPU (heterogeneous nuclear ribonucleoprotein U)
- EIF3A (eukaryotic translation initiation factor 3 subunit A)
- RFPL4B (ret finger protein like 4B)
- ADGRV1 (adhesion G protein-coupled receptor V1)
- SPATS2 (spermatogenesis associated serine rich 2)
- TLK1 (tousled like kinase 1)
- PPP3CA (protein phosphatase 3 catalytic subunit alpha)
- SEMA3C (semaphorin 3C)
- CADM2 (cell adhesion molecule 2)
- OSBPL8 (oxysterol binding protein like 8)
- TRA2A (transformer 2 alpha homolog)
- HSPD1 (heat shock protein family D (Hsp60) member 1)
- MB21D2 (Mab-21 domain containing 2)
- STAT1 (signal transducer and activator of transcription 1)
- CSDE1 (cold shock domain containing E1)
- RPL26 (ribosomal protein L26)
- ANXA1 (annexin A1)
- MKI67 (marker of proliferation Ki-67)
- ANKRD12 (ankyrin repeat domain 12)
- SREK1 (splicing regulatory glutamic acid and lysine rich protein 1)
- RPS18 (ribosomal protein S18)
- PCDH18 (protocadherin 18)
- SRRM2 (serine/arginine repetitive matrix 2)
- FOXG1 (forkhead box G1)
- AKAP12 (A-kinase anchoring protein 12)
- STMN1 (stathmin 1)
- HNRNPH3 (heterogeneous nuclear ribonucleoprotein H3)
- PRAG1 (PEAK1 related, kinase-activating pseudokinase 1)
- SNRNP200 (small nuclear ribonucleoprotein U5 subunit 200)
- BNIP3 (BCL2 interacting protein 3)
- GASK1B (golgi associated kinase 1B)
- H1-5 (H1.5 linker histone, cluster member)
- EEF1G (eukaryotic translation elongation factor 1 gamma)
- YES1 (YES proto-oncogene 1, Src family tyrosine kinase)
- RPL7 (ribosomal protein L7)
- ARHGAP15 (Rho GTPase activating protein 15)
- BZW1 (basic leucine zipper and W2 domains 1)
- MDK (midkine)
- HNRNPR (heterogeneous nuclear ribonucleoprotein R)
- RPL13A (ribosomal protein L13a)
- FST (follistatin)
- PTMA (prothymosin alpha)
- TMED9 (transmembrane p24 trafficking protein 9)
- ERBB4 (erb-b2 receptor tyrosine kinase 4)
- ANKRD11 (ankyrin repeat domain 11)
- NPM1 (nucleophosmin 1)
- SP3 (Sp3 transcription factor)
- SLC2A3 (solute carrier family 2 member 3)
- FXR1 (FMR1 autosomal homolog 1)
- FUS (FUS DNA/RNA binding protein)
- FIP1L1 (factor interacting with PAPOLA and CPSF1)
- RDX (radixin)
- RERE (arginine-glutamic acid dipeptide repeats)
- HNRNPDL (heterogeneous nuclear ribonucleoprotein D like)
- CABLES1 (Cdk5 and Abl enzyme substrate 1)
- SFRP4 (secreted frizzled related protein 4)
- SYNCRIP (synaptotagmin binding cytoplasmic RNA interacting protein)
- SFTPA2 (surfactant protein A2)
- ISG15 (ISG15 ubiquitin like modifier)
- ELF2 (E74 like ETS transcription factor 2)
- SEMA3A (semaphorin 3A)
- MCFD2 (multiple coagulation factor deficiency 2, ER cargo receptor complex subunit)
- PRKDC (protein kinase, DNA-activated, catalytic subunit)
- ACSL3 (acyl-CoA synthetase long chain family member 3)
- DARS1 (aspartyl-tRNA synthetase 1)
- HNRNPH1 (heterogeneous nuclear ribonucleoprotein H1)
- DYRK1A (dual specificity tyrosine phosphorylation regulated kinase 1A)
- KIF5B (kinesin family member 5B)

Decreased expression (100):
IMMP2L, TSC22D2, PABPC1, TMSB10, VIM, HSPA5, SRP54, GNAS, MARCKS, RALGAPA1, RTN4, HMGB1, CTNNA2, ACTN4, BMPR1A, SIPA1L3, RPLP1, NCOA2, ROBO1, RPL35A, MRPS6, NEBL, YBX1, NIPBL, BACH2,
FNDC3B, RAB7A, EIF4G3, CSMD3, PFN1, POTEF, LOC112694756, ZC3HAV1, STRN3, HSP90AA1, TOP2A, PCDH9, TANC2, NF1, TNRC6B, DLG1, ANK2, CUX1, IARS1, SLIT2, LOC102724023, PDIA3, COTL1, MTHFD1L, PAFAH1B1,
RBMS3, SMYD3, CHD9, ASH1L, BIRC6, GARS1, P4HB, ATXN1, PLEKHA5, IGF2BP3, NRG1, UBE2R2, FLNB, VPS13B, FNDC3A, ASNS, ARL6IP1, SLC44A5, ADGRG6, FTH1, COL1A2, SETD5, USP9X, SYT1, RTN3,
ZBTB20, URI1, NUCKS1, SGO2, TAS2R14, LMNA, ZSWIM6, NOP58, PTGES3, TMEM165, PIAS1, ARFGEF1, BRMS1L, MYO10, TRAK1, ANKHD1, FRY, RAPGEF2, LRCH3, CACNA2D1, ZFPM2, KHDRBS1, TUT4, AFF4, ERO1A
